# BRD-K36740062_GSK-1070916_A375_24_h_0.04_um

Organism: Homo sapiens
Source: Harmonizome dataset LINCS L1000 CMAP Signatures of Differentially Expressed Genes for Small Molecules
Set type: small molecule perturbation
Association: gene-small molecule associations by differential expression of gene following small molecule perturbation
Measurement: gene expression by L1000 assay

Increased expression (35):
- H2BC12 (H2B clustered histone 12)
- ATF3 (activating transcription factor 3)
- TNFRSF10B (TNF receptor superfamily member 10b)
- CPA3 (carboxypeptidase A3)
- CDKN1A (cyclin dependent kinase inhibitor 1A)
- PTGDS (prostaglandin D2 synthase)
- GDF15 (growth differentiation factor 15)
- ADD3 (adducin 3)
- VGLL4 (vestigial like family member 4)
- TRIM22 (tripartite motif containing 22)
- STC1 (stanniocalcin 1)
- FDXR (ferredoxin reductase)
- BASP1 (brain abundant membrane attached signal protein 1)
- IGF1R (insulin like growth factor 1 receptor)
- H2BC12L (H2B clustered histone 12 like)
- BAX (BCL2 associated X, apoptosis regulator)
- FAS (Fas cell surface death receptor)
- 1060P11.3
- ACTG2 (actin gamma 2, smooth muscle)
- FBN2 (fibrillin 2)
- GADD45A (growth arrest and DNA damage inducible alpha)
- SEMA3B (semaphorin 3B)
- BTG2 (BTG anti-proliferation factor 2)
- S100A8 (S100 calcium binding protein A8)
- RIDA (reactive intermediate imine deaminase A)
- RPS27L (ribosomal protein S27 like)
- CEBPZ (CCAAT enhancer binding protein zeta)
- COL16A1 (collagen type XVI alpha 1 chain)
- SESN1 (sestrin 1)
- FBLN1 (fibulin 1)
- ACTA2 (actin alpha 2, smooth muscle)
- H1-2 (H1.2 linker histone, cluster member)
- REG1A (regenerating family member 1 alpha)
- DDB2 (damage specific DNA binding protein 2)
- MVP (major vault protein)

Decreased expression (51):
CTSB FHL1 SERPINA3 CD36 PCNA CDK2AP1 USP13 RNASE4 IL32 ARHGDIB PFKFB3 DNAJC9 NRCAM BRCA1 PCOLCE2 PRKAR2B FABP7 PTPRC FKBP1B EEF1A2 FRZB CCR2 ZFP36L2 CCNE2 NELL2
GINS1 RBP4 ADM MCM6 CARHSP1 MMD POLE2 KHDRBS3 OPN3 TSPAN13 TMEM45A GINS2 PECAM1 SLC5A6 EPHA3 FCER1A CADM1 CXCL5 DTL IGFBP7 TNFSF10 IGFBP5 CDC25A TF RRM2
AZGP1
